Set: CPD002 MCF7 24H-benzethonium chloride-10.0
Species: Homo sapiens
Database: Enrichr library LINCS L1000 Chem Pert
Set type: genes differentially expressed after treatment with a drug or compound
Resource: https://clue.io/

Up-regulated or higher (98):
AASS, ABCA1, ABI2, ACTG1, ADCY9, ADCYAP1, ADH5, AGO2, AKAP8, AMACR, AP2S1, APOE, ARHGAP33, ARHGAP35, ARID4B, ARID5B, ASMTL, ASRGL1, ATP6V1C1, BHLHE40, C11orf71, C2CD5, C5, CALM1, CARMIL1,
CBLL1, CCL17, CCL25, CCR9, CDC5L, CDH15, CDHR1, CEP76, CFH, CLEC4A, COL1A1, COQ8B, CROCC, CSF3R, CTNS, DCTD, DHRS7, DICER1, DLEC1, DPM2, DSG2, DTL, DYNC2LI1, ELAVL1, EN1,
ENSA, EPN2, EPOR, ERLIN1, ESR1, FAIM, FBXL12, FBXO9, FOXC2, FOXF1, FUT9, GCLC, GNL3L, GNS, GREM2, HHLA1, HNF4G, HSD17B11, HUS1, IGF1R, ITCH, ITPR1, JPT2, KRT5, LAP3,
LDLRAP1, LMO4, MVB12B, NAXD, NIPSNAP1, NOTCH1, PAX4, PNP, POLE2, PRKAG2, PRKCI, PTK2B, RPA2, SLC25A13, SMNDC1, TAF1A, TATDN2, TLCD3A, TRIM13, UBQLN2, VWA7, ZNF821, ZWINT

Down-regulated or lower (63):
ABHD2, ACTB, ADAM3A, ADGRE3, ADRA1A, AHNAK, ALDH9A1, ALDOA, AMD1, ARL1, ARNT, ATP6V1D, B4GALT7, BABAM2, BCL6, CACNG1, CADM4, CCDC33, CCDC40, CDC16, CENPA, CES3, CLEC1B, CLSTN1, CMA1,
COPB2, COX5B, DNAJC1, DPY19L2P2, DRAP1, DTNB, DUSP3, EED, FBXW4P1, FGF2, FKBP4, FLAD1, FLJ11292, GAS7, GOLT1B, GPX7, GUCY1A2, H2AC4, H2AC6, HTR5A, IKBKE, KIFBP, LAGE3, LINC01565, NALF2,
NCK2, NTRK2, PAFAH1B3, PAICS, PTPRC, RNMT, RNPS1, SACK1E, ST3GAL5, STAT5B, TGFBR2, TIMM17B, TRAM2
